Gene list: K562 FILGOTINIB 1ΜM 24H
Species: Homo sapiens
Database: Enrichr library Sciplex Drug Perturbation Signatures 2025
Set type: genes differentially expressed after treatment with a drug or compound
Resource: https://jaspar.elixir.no/

Up-regulated or higher (499):
AARS1, ABCA3, ABL2, ABO, ACBD6, ACSS2, ACTN4, ADAM17, ADAMTS14, ADAR, ADGRB3, AFF4, AGMO, AGO3, AIG1, AK1, ALDH1A2, ANKRD17, ANO10, ANP32B, AP1G1, AP1S2, AP2B1, APOC1, APTX,
ARHGAP4, ARID1A, ARTN, ASF1B, ASXL2, ATG5, ATG9A, ATL2, ATM, ATP11B, ATP2B1, ATP5MF, ATXN7L1, BAZ1A, BCOR, BMP2K, BTN3A3, BUB1, CAB39, CALR, CANX, CAP1, CAVIN2, CBL, CBX3,
CBX5, CCDC8, CCDC91, CCDC92, CCT2, CCT3, CD53, CD59, CD63, CDC73, CDH12, CDK5RAP2, CDK8, CHD4, CHD8, CLEC16A, CMBL, CMIP, CNKSR3, COASY, COG4, COG5, COL21A1, COMT, COPS3,
CORO2A, COX5A, COX6B1, COX8A, CPEB4, CREB3L2, CREB5, CRKL, CSPP1, CTSB, CYBC1, DARS2, DCAF12, DCP2, DDX39B, DENND1A, DGCR8, DHRS3, DLG1, DMD, DNAAF9, DNAH14, DNAJB6, DTL, DYRK1A,
ECPAS, EDEM3, EEF1D, EFTUD2, EIF5, ELP4, EML2, ENO1, ENSA, EPS15, ESYT2, EVL, EXOC6, FAM111A, FAM13A, FAM13B, FAM178B, FANCM, FARSA, FBXL17, FBXO17, FBXO46, FBXW11, FGF13, FHIT,
FKBP5, FLNC, FNDC3B, FSCN1, GABPB1, GABRG3, GALK2, GALNT2, GALNT5, GANAB, GAPDH, GLUL, GMPS, GNAQ, GNS, GOLGA4, GOLM2, GOLPH3, GOLT1A, GPC5, GPR107, GTPBP4, GUSB, HBG1, HBG2,
HBZ, HDAC1, HEATR1, HERC2, HERC3, HIP1, HNRNPD, HNRNPR, HSD17B10, HSP90AA1, HSP90AB1, HSPA9, HSPD1, HUWE1, IARS1, IBTK, IGF2R, IMMP1L, INTS6, INTS9, ISYNA1, ITGAV, ITGB5, ITPRID2, JAK1,
KAT6A, KDM4B, KDM4C, KDM6A, KIAA0232, KIAA1328, KIF13A, KSR1, LAMP2, LARS1, LARS2, LDHA, LIMS1, LIN28B, LMAN2, LMNA, LMTK2, LOC112694756, LONP1, LONP2, LRBA, LSG1, LSM2, LUC7L, MACC1,
MAN1A1, MANBA, MAP2K1, MAP2K2, MAP4, MAP4K3, MAP4K5, MAPKAP1, MARCHF8, MARK2, MARK3, MARK4, MCM10, MECP2, MEGF9, MEIOB, MFN2, MIA3, MICU2, MON2, MPG, MRRF, MTDH, MTHFD1L, MUSK,
MYO9B, N4BP2L2, NADSYN1, NANS, NARS2, NBAS, NCALD, NCKAP1, NCLN, NCOA6, NDUFA1, NDUFA5, NFAT5, NFATC2, NFIA, NGLY1, NIBAN1, NKTR, NLK, NLRP1, NMRAL1, NPRL3, NSA2, NSUN6, NUP155,
NUP210, NUP62, NVL, OGA, OSBPL8, OXSR1, P4HA1, PA2G4, PCDHB16, PCM1, PCYOX1, PDE4A, PDE7A, PDS5A, PDS5B, PDSS2, PDXK, PFKP, PGK1, PHF21A, PHIP, PHTF2, PIGL, PITHD1, PKN1,
PLD3, PLEKHA2, PLEKHA4, POU6F2, PPARGC1B, PPP1R14B, PPP1R15B, PPP1R9B, PPP2CB, PPP2R2D, PPP3CC, PPP6R3, PRC1, PRDX2, PRDX5, PRIM2, PRKAR2A, PRKCSH, PRKD2, PRKDC, PRKRIP1, PRPF38B, PRPF8, PSMA5, PSMC2,
PSMD2, PSMD3, PTGES2, PTK2, PUM2, RAB11FIP1, RAB1A, RAB28, RAB35, RAB3GAP2, RABL6, RAD51B, RAI14, RANBP1, RAPGEF1, RAPGEF2, RAVER2, RBM39, RBMX, RC3H1, RCOR1, REV3L, RHAG, RHOT1, RNF138,
RNF24, RNF34, RNGTT, ROBO2, ROCK2, RORA, RPL13A, RPL19, RPL23A, RPL35A, RPL37A, RPL5, RPS14, RPS29, RPS6KC1, RREB1, SAE1, SAMD8, SBF2, SEC13, SEC23A, SEC61A1, SECISBP2, SENP6, SERP1,
SERPINA2, SETD5, SF3B2, SFMBT2, SH3GL1, SIPA1L1, SLC10A7, SLC25A12, SLC29A2, SLC39A11, SLX4IP, SMARCA4, SMARCC1, SMARCC2, SMC6, SMCHD1, SMG6, SNAP29, SNRPC, SNX29, SPG11, SPG7, SPRED2, SPTA1, SPTLC2,
SQSTM1, SRP54, SRSF5, SSR2, SSR4, ST3GAL2, ST6GAL1, STAT5B, STEEP1, STMN1, STRIP1, SUGP2, SUMF1, SUPT3H, SYCP2, SYMPK, SYNCRIP, SYNJ2, SZT2, TASOR2, TBC1D31, TBC1D5, TBK1, TBL1XR1, TCF12,
TCF3, TET1, TFDP2, TFR2, TFRC, TGOLN2, THRB, THUMPD2, TJP1, TLE3, TLE5, TLK1, TM9SF2, TM9SF3, TMBIM6, TMED3, TMED9, TMEM108, TMEM120B, TMEM161A, TMEM161B, TMEM168, TMEM222, TMEM245, TMEM87A,
TMOD3, TNFRSF1A, TNIP1, TNKS2, TNRC6B, TOX4, TPI1, TRA2A, TRAPPC9, TRIM28, TRIM56, TRIP12, TRIR, TSEN2, TSPAN14, TTC27, TTC3, TTF1, TTLL12, UBA2, UBA3, UBAC2, UBAP1, UBE2D3, UBE2J1,
UBE2J2, UBE3C, UBN1, UBR4, UCK2, UFD1, ULK4, UQCRH, USP24, USP48, VCL, VCP, VIM, VPS13B, VPS13D, VRK3, VTI1A, VWA8, VWDE, WAPL, WARS1, WDHD1, WDR45B, WDR59, WDSUB1,
WIPI2, WRN, WT1, WWOX, XKR3, XPO7, XRN1, YARS1, YBX3, YWHAB, ZBTB20, ZBTB35, ZBTB44, ZCCHC10, ZEB2, ZFAND6, ZFR, ZNF106, ZNF292, ZNF367, ZNF41, ZNF500, ZNF638, ZNF846

Down-regulated or lower (497):
AAK1, ABHD18, ABL1, ACACA, ACAP2, ACIN1, ACSM3, ADAMTS3, ADSS2, AGAP1, AGO1, AGPS, AHI1, AKAP10, ALG13, AMBRA1, ANGPT1, ANK3, ANKRD11, ANKRD12, ANKRD13C, ANKS1A, ANXA4, AOPEP, ARF1,
ARHGAP11B, ARHGAP21, ARHGAP5, ARHGAP6, ARHGDIA, ARID1B, ARID2, ARID4A, ARL15, ASH2L, ATAD2B, ATG7, ATL3, ATXN2, ATXN7, AXIN1, BACH2, BCKDHB, BCR, BICD1, BMPR2, BOD1L1, BPTF, BRAF, BZW2,
CAPN2, CAPZA2, CASS4, CATSPER2, CBFA2T3, CCND3, CCNI, CCSAP, CCT7, CD55, CDCA2, CDIN1, CDK13, CDK17, CDKAL1, CDYL, CELF1, CENPE, CERS6, CERT1, CFLAR, CHD9, CHST11, CLASP2, CLIC1,
CLIP1, CLIP2, CLSPN, CMSS1, CMTM4, CNNM2, CNOT1, CNTNAP2, COP1, COPA, CPED1, CR1L, CREB1, CREBBP, CSNK1A1, CSNK1G3, CSNK2A2, CTNNA1, CTSC, CUL1, CUL3, DCAF6, DCHS2, DHX9, DIP2B,
DMWD, DNAJC2, DNAJC9, DNPEP, DPP8, DPY19L3, DST, EDARADD, EFCAB14, EFL1, EIF2AK2, EIF3B, EIF3I, EIF4B, EIF4E, EIF4G3, ELL2, ELOVL1, ELOVL5, EMSY, EPB41, EPHB6, ERI3, ERICH1, ERP44,
ETNK1, EZH2, FAF1, FAM168A, FAM193A, FANCA, FASTKD1, FBXO28, FDFT1, FTH1, FUT8, FXR1, FXYD5, GABRE, GATAD1, GATAD2B, GBE1, GCLM, GEN1, GFOD1, GGA2, GGNBP2, GIT2, GK5, GNAS,
GNPAT, GOLPH3L, GPBP1L1, GSE1, GSPT1, GSTCD, GYPE, GYS1, H2AC6, H2BC8, H4C3, HECTD1, HECTD4, HERC1, HERC4, HIC2, HIPK2, HOMER1, HP1BP3, HSP90B1, HSPA5, HSPB1, HYOU1, IDH1, IGF1R,
IGF2BP2, IKBIP, INTS11, INTS7, IPO11, IPO7, ITCH, ITFG1, JPT1, KANSL1, KAT2B, KAZN, KCTD20, KDM2A, KDM5A, KDM5B, KHDC4, KHDRBS1, KIF11, KIF14, KIF15, KIF1B, KIF4A, KMT2E, KRT18,
KRT8, KYAT1, LETMD1, LIN54, LLGL2, LRP12, LRP5, LRRC8B, LRRFIP2, LTBP1, LUC7L3, LZTR1, MACF1, MAGI3, MAML1, MAN1A2, MAP1B, MAP3K20, MAPK1, MARCHF3, MBNL1, MBOAT2, MCAM, MCU, MED15,
MED27, MEIS2, MMS22L, MNAT1, MOB1B, MTCL2, MTOR, MTR, MYADM, MYDGF, MYO1D, N4BP2, NAA35, NAMPT, NASP, NDUFAF6, NEB, NEDD4, NETO2, NFE2L2, NIPBL, NONO, NOP58, NPM1, NR2C2,
NRDC, NRIP1, NSD2, NSMAF, NSMCE2, NT5C2, NT5C3A, NUFIP2, NUP107, NUP214, NUP93, OAZ1, ODF2, OGDH, OIP5, OSBPL9, P2RX1, PAFAH1B1, PARD3B, PARD6B, PAXBP1, PCED1B, PCMTD1, PDE8A, PDIA3,
PDLIM5, PFDN1, PHC3, PIAS1, PICALM, PIEZO1, PITPNM2, PKD1, PKM, PLBD2, PLCL1, PLOD1, PMEPA1, POLR1A, POLR1B, POM121, PPIB, PPP2R2A, PPP3CA, PRKCA, PRKD3, PRR11, PRRC2C, PSMB2, PTBP1,
PTEN, PTER, PTH2R, PTPN1, PTPN4, PTPN7, PUS7, QKI, R3HDM1, RAB3GAP1, RAB5A, RABEP1, RABGAP1L, RAD21, RAD9A, RALGDS, RALY, RANBP9, RAVER1, RBBP4, RBBP8, RBM19, RBM23, RBM26, RBM3,
RBM33, RCC1, REEP3, RELN, RFWD3, RFX2, RHEB, RNASE1, RNASE12, RNF115, RNPEP, RPL15, RPL28, RPLP0, RPN2, RPS11, RPS18, RPS5, RPS6KB1, RRAS2, RTF1, RTN3, RYBP, S100PBP, SACK1A,
SAFB, SAFB2, SBNO1, SCAF4, SCAF8, SCAI, SCFD1, SCLT1, SCN9A, SCYL1, SDHC, SEC11A, SEC31A, SEL1L, SEPTIN7, SEPTIN9, SERINC5, SET, SETD3, SFSWAP, SGO1, SHLD2, SIL1, SINHCAF, SIPA1L3,
SIRT1, SKIC3, SLC12A6, SLC16A1, SLC25A1, SLC25A21, SLC25A42, SLC30A9, SLC35F5, SLC38A1, SLC38A10, SLC3A2, SLC4A2, SLC7A11, SLC9A1, SLCO2B1, SLF1, SLTM, SMIM14, SND1, SNX14, SOX6, SP100, SPAST, SPIDR,
SPOPL, SPTBN1, SQLE, SRBD1, SRGAP2C, SRPK1, SRPK2, SSBP3, SSH2, ST3GAL3, STAG2, STAU2, STIP1, STON2, STT3A, STXBP5, SUSD1, SUZ12, SYTL2, TAF15, TAF2, TAGLN2, TANC2, TAOK1, TAPT1,
THADA, THRAP3, THSD4, TIAM2, TIMM9, TMEM184B, TMEM63A, TMUB1, TNIK, TNPO1, TNPO3, TOP3A, TP53BP1, TPR, TRAPPC10, TRAPPC8, TRIM24, TRIM33, TRIM44, TTC1, TTC7B, TUBA1C, TYK2, TYW1, UBC,
UBE2H, UBE3A, UBE3D, UBE4A, UBN2, UBP1, UBR1, UBR3, UBTF, UBXN7, UQCRC2, URI1, USP32, USP34, USP7, UTP4, VGLL4, WAC, WDFY2, WDR45, WDR70, XPO1, XRCC4, XYLB, YES1,
YWHAG, ZC3H7A, ZC3HC1, ZCCHC7, ZDHHC14, ZDHHC17, ZER1, ZFAND3, ZFPM2, ZNF280B, ZNF326, ZNF33B, ZNF445, ZNF496, ZNF518A, ZNF609, ZNF611, ZNF654, ZNRF3, ZSCAN5A, ZSWIM6, ZYG11A
